domperidone-4640
Homo sapiens, Harmonizome dataset CMAP Signatures of Differentially Expressed Genes for Small Molecules

Set type: small molecule perturbation
Association: gene-small molecule associations by differential expression of gene following small molecule perturbation
Measurement: gene expression by microarray

Increased expression (98):
GPRC5B, THBS1, CCN1, WT1, PHLDB1, GADD45B, ZFP36L1, ZER1, SERPINE1, C1orf116, ACTG2, GUCY1A2, KIF25, UNC93B1, DNAJC6, RETREG1, YARS2, BIRC3, NEDD4L, DIMT1, SQLE, MUC3A, ZNF358, INAVA, MEF2D,
GPR137, STC2, QKI, ELF3, CXCL8, EYA4, NRXN3, SENP3, CDKAL1, NR2F6, PTGS2, TAPBP, PCNX1, LIMD2, SULT1B1, LLPH, COL3A1, PAX2, AMIGO2, FBXL7, DUSP5, SGK2, HOXD1, VAMP2, CD4,
RELB, SP1, TNFRSF11B, INO80B, HERPUD1, ARHGAP26, TDRD1, LYRM9, SLC7A11, GLRA3, BICC1, BRWD1, TGFB2, MMP11, LIF, DICER1, APBB1, COBL, BBC3, SCAND2P, SLC19A1, SAMD4A, PDGFB, CXCL1, CYTH3,
RBBP9, NF2, CCN2, NAV3, DNAJB9, ST3GAL4, NR4A2, ADGRF5, AMOTL2, ADRB3, VAV2, CLCN6, STX7, COX6A2, TNFAIP3, RGS7, HEG1, TNFRSF10B, IL6, DDIT3, SPEG, ICAM1, RPS6KB1

Decreased expression (98):
- ABCG2 (ATP binding cassette subfamily G member 2 (JR blood group))
- ADGRE2 (adhesion G protein-coupled receptor E2)
- AKR1C4 (aldo-keto reductase family 1 member C4)
- ARMCX4 (armadillo repeat containing X-linked 4)
- ARPIN (actin related protein 2/3 complex inhibitor)
- ASAP1-IT1 (ASAP1 intronic transcript 1)
- ASTN1 (astrotactin 1)
- BET1L (Bet1 golgi vesicular membrane trafficking protein like)
- BMP15 (bone morphogenetic protein 15)
- C8A (complement C8 alpha chain)
- CCP110 (centriolar coiled-coil protein 110)
- CCT6B (chaperonin containing TCP1 subunit 6B)
- CDK20 (cyclin dependent kinase 20)
- CDKL1 (cyclin dependent kinase like 1)
- CGA (glycoprotein hormones, alpha polypeptide)
- CIDEC (cell death inducing DFFA like effector c)
- CLDN17 (claudin 17)
- CLIC3 (CLIC family member 3)
- CLUHP3 (CLUH pseudogene 3)
- CNTLN (centlein)
- CNTNAP3B (contactin associated protein family member 3B)
- CSAD (cysteine sulfinic acid decarboxylase)
- CST4 (cystatin S)
- DNAI4 (dynein axonemal intermediate chain 4)
- DNALI1 (dynein axonemal light intermediate chain 1)
- DRC4 (dynein regulatory complex subunit 4)
- DUSP8 (dual specificity phosphatase 8)
- ELOA2 (elongin A2)
- ENTPD5 (ectonucleoside triphosphate diphosphohydrolase 5)
- EYA3 (EYA transcriptional coactivator and phosphatase 3)
- FGG (fibrinogen gamma chain)
- FILIP1L (filamin A interacting protein 1 like)
- FLCN (folliculin)
- FMO4 (flavin containing dimethylaniline monoxygenase 4)
- FOXRED2 (FAD dependent oxidoreductase domain containing 2)
- FRMPD1 (FERM and PDZ domain containing 1)
- GRTP1 (growth hormone regulated TBC protein 1)
- GTF2H2B (general transcription factor IIH subunit 2B (pseudogene))
- GUSBP3 (GUSB pseudogene 3)
- H2AC14 (H2A clustered histone 14)
- H2AC16 (H2A clustered histone 16)
- HIPK2 (homeodomain interacting protein kinase 2)
- IFT140 (intraflagellar transport 140)
- IGLL3P (immunoglobulin lambda like polypeptide 3, pseudogene)
- IL12RB1 (interleukin 12 receptor subunit beta 1)
- IREB2 (iron responsive element binding protein 2)
- KCNF1 (potassium voltage-gated channel modifier subfamily F member 1)
- KIAA0513 (KIAA0513)
- KMT5A (lysine methyltransferase 5A)
- KRT20 (keratin 20)
- LINC00597 (long independently transcribed non-coding RNA 597)
- LMCD1 (LIM and cysteine rich domains 1)
- LOC100272216
- LYPD3 (LY6/PLAUR domain containing 3)
- MBTD1 (mbt domain containing 1)
- MGC12488
- MTNAP1 (mitochondrial nucleoid associated protein 1)
- MYH7 (myosin heavy chain 7)
- NDOR1 (NADPH dependent diflavin oxidoreductase 1)
- NDP (norrin cystine knot growth factor NDP)
- NEUROD4 (neuronal differentiation 4)
- NNAT (neuronatin)
- NPHS2 (NPHS2 stomatin family member, podocin)
- NR1H4 (nuclear receptor subfamily 1 group H member 4)
- NRN1 (neuritin 1)
- NTF3 (neurotrophin 3)
- PALMD (palmdelphin)
- PCDHB13 (protocadherin beta 13)
- PLA2G2A (phospholipase A2 group IIA)
- PLAG1 (PLAG1 zinc finger)
- PPP1R2C (PPP1R2 family member C)
- PPP4R3B (protein phosphatase 4 regulatory subunit 3B)
- PRICKLE3 (prickle planar cell polarity protein 3)
- PSORS1C1 (psoriasis susceptibility 1 candidate 1)
- RGR (retinal G protein coupled receptor)
- RIBC2 (RIB43A domain with coiled-coils 2)
- RIMBP2 (RIMS binding protein 2)
- RPL13P5 (ribosomal protein L13 pseudogene 5)
- SAA4 (serum amyloid A4, constitutive)
- SCGB2A2 (secretoglobin family 2A member 2)
- SCN1B (sodium voltage-gated channel beta subunit 1)
- SLC18A2 (solute carrier family 18 member A2)
- SLC4A8 (solute carrier family 4 member 8)
- SOX21 (SRY-box transcription factor 21)
- SPTLC3 (serine palmitoyltransferase long chain base subunit 3)
- TAF15 (TATA-box binding protein associated factor 15)
- TCF15 (transcription factor 15)
- THBS3 (thrombospondin 3)
- THRAP3 (thyroid hormone receptor associated protein 3)
- TINF2 (TERF1 interacting nuclear factor 2)
- TMEM212 (transmembrane protein 212)
- TMEM53 (transmembrane protein 53)
- TRNAU1AP (tRNA selenocysteine 1 associated protein 1)
- TSNAXIP1 (translin associated factor X interacting protein 1)
- TUBA3D (tubulin alpha 3d)
- ZNF141 (zinc finger protein 141)
- ZNF197 (zinc finger protein 197)
- ZNF768 (zinc finger protein 768)
